Organism: Mus musculus (genes given as human orthologs)
Source: Harmonizome dataset RummaGEO Gene Perturbation Signatures
Set type: gene perturbation
Association: gene-gene perturbation associations by differential expression of genes across RNA-seq samples from NCBI GEO
Measurement: gene expression by RNA-seq

Increased expression (968):
A1CF, AAK1, ABCD1, ABHD12, ABHD16A, ABHD17C, ABLIM1, ABTB2, ACOX3, ACSBG1, ACSF2, ACSS1, ACTA2, ACTB, ACTG1, ACVR1B, ACVR2A, ACVRL1, ADAM15, ADAM19, ADAM23, ADAM9, ADAMTS10, ADCY6, ADCY7,
ADGRG5, ADGRL2, ADORA2B, ADPRH, AFF3, AFF4, AGO2, AGPAT3, AHNAK, AIM2, AJM1, AKAP13, ALDH4A1, ALK, ALOX5AP, AMN, AMZ2, ANKRD28, ANKRD44, ANTXR2, AP1B1, AP2A2, AP2B1, AP3M2, APBB1IP,
API5, APOBR, APOF, ARF1, ARHGAP25, ARHGAP27, ARHGAP45, ARHGEF18, ARHGEF2, ARHGEF3, ARHGEF6, ARID3A, ARID3B, ARID5A, ARIH1, ARL4C, ARL8B, ARPC5, ARRB1, ARRDC1, ARSA, ART4, ASAH2, ATF3, ATF6,
ATG14, ATOSA, ATP13A2, ATP1A1, ATP6AP1, ATP6V0A1, ATP6V0D1, ATXN1, B2M, B4GALNT1, B4GALT1, B4GALT5, BAIAP2, BANK1, BAZ2A, BAZ2B, BBLN, BCAR3, BHLHE40, BICD1, BICDL1, BLNK, BLTP3B, BMF, BMP2K,
BRDT, BTBD7, BTG2, BTK, C16orf54, C19orf38, C1orf162, C4orf50, C8orf58, CAB39, CACNA2D4, CALCRL, CALD1, CAMK1D, CAND2, CAP1, CAPN1, CAPN5, CARD19, CASD1, CASK, CASP9, CASS4, CAST, CAV2,
CBL, CBLB, CBLN2, CC2D2B, CCDC120, CCDC186, CCDC3, CCDC88B, CCND3, CCNDBP1, CCNYL1, CCR2, CCR7, CCR9, CD164, CD180, CD2, CD33, CD36, CD48, CD52, CD53, CD74, CD79B, CD82,
CD84, CD86, CDC42, CDC42SE1, CDH17, CDON, CDS1, CELF2, CEP170, CEP68, CERK, CFAP97, CFP, CGAS, CHAC1, CHD3, CHD7, CHID1, CHP1, CIITA, CLCF1, CLCN5, CLEC12A, CLEC4G, CLIP2,
CLN3, CLN5, CLTC, CMPK2, CMTM3, CNN2, CNN3, CNPY3, CNRIP1, COL11A2, COL15A1, COL1A2, COL20A1, COL5A1, COL5A2, COMMD9, CORO7, COTL1, COX6A2, COXFA4L3, CPEB4, CPNE2, CPQ, CREB3L1, CREBRF,
CRIM1, CRISP1, CRYBB1, CSF2RB, CSNK1G3, CTNS, CTSA, CTSB, CTSC, CTSD, CYBA, CYBB, CYP1B1, CYP39A1, CYRIA, CYTH1, CYTH4, CYTIP, DAG1, DBNDD2, DCAF5, DDC, DEF6, DEGS1, DENND1A,
DENND1C, DENND3, DENND4B, DHX40, DHX57, DIAPH1, DIO2, DIP2C, DIPK1B, DLG3, DLG4, DLX1, DNAH8, DNAJC15, DNM2, DOCK10, DOCK2, DPM3, DPY19L4, DRAM2, DRC2, DST, DTNBP1, DTX3L, DUSP1,
DUSP10, DUSP3, DUSP9, EBI3, EDARADD, EEF2K, EEIG1, EEIG2, EFHD1, EFNA1, EGFL7, EHD4, ELL2, EMC3, EMP3, EN2, ENAH, ENG, ENTHD1, ENTREP2, EPHB2, EPN1, EPS15, EPS8, EPSTI1,
ERMP1, ERN1, ERRFI1, EVI2A, EVI5L, F2R, FADS3, FAM131A, FAT1, FBP1, FBRS, FBXL20, FCGR1A, FERMT3, FES, FFAR2, FGD2, FGL2, FILIP1L, FKBP15, FKRP, FLNA, FLNB, FLT3, FN1,
FNBP1, FNIP2, FOS, FOSB, FOSL2, FOXJ1, FOXJ2, FOXO4, FRY, FUNDC2, FUT7, FUT8, FXYD1, FXYD5, FZD1, GAK, GALNS, GALNT10, GAS7, GASK1A, GCH1, GFOD1, GLB1L, GLDC, GLG1,
GLIPR1, GLMP, GLRX, GNAQ, GNB4, GNG2, GNGT2, GNPDA1, GNS, GPM6B, GPR132, GPR137B, GPR171, GPR174, GPR18, GPR34, GPRIN3, GRAMD2B, GRAMD4, GRB2, GRB7, GRIFIN, GRN, GSN, GXYLT1,
HAAO, HAVCR2, HBP1, HECTD3, HELZ2, HERC3, HERPUD2, HEXB, HID1, HIGD1A, HIPK3, HLA-DMA, HLA-DMB, HLA-DOA, HLA-DOB, HLA-DQA1, HORMAD2, HPSE, HSD11B1, HSD11B2, HSD17B11, ID3, IER3, IFI27L2, IFNAR1,
IFNGR1, IGF1, IGFBP4, IKZF3, IL10RB, IL11RA, IL13RA1, IL16, IL21R, IL27RA, IL2RG, IL4R, IL6R, INF2, INPP1, INPP4B, INPPL1, INSL6, INSR, INTS6L, IPCEF1, IQGAP1, IRAK2, IRAK3, IRF2BP2,
IRF7, IRF9, ITFG1, ITGAD, ITGAL, ITGAM, ITGAX, ITGB2, ITGB7, ITM2B, ITPR2, ITPRIPL2, ITSN2, IVD, JAK1, JUN, KAT6A, KCNAB2, KCNMA1, KCTD12, KDM3B, KDM7A, KIAA0930, KIF2A, KIT,
KLF6, KLHL14, KLHL30, KLK8, KLRK1, KMO, KREMEN1, L1CAM, L3MBTL1, LAMC1, LAMP1, LAMP2, LAPTM5, LARGE1, LBH, LCK, LGALS1, LGALS4, LGALS8, LGMN, LHX2, LIAT1, LIFR, LIMD2, LMAN2,
LMBRD1, LMO1, LNPEP, LOC124904660, LOX, LPAR1, LPIN1, LRP1, LRRC23, LRRC32, LRRC49, LRRC69, LRRC8B, LRRK2, LRRN3, LRTM2, LSP1, LST1, LTB, LTB4R, LYN, LZTFL1, M6PR, MAGED2, MAN1A1,
MANEA, MAP2K5-DT, MAP3K19, MAP3K3, MAP3K8, MAPK9, MAPKAPK2, MARCHF1, MAST3, MAST4, MBD4, MBNL1, MCL1, MED12L, MEF2C, MEIS2, MEST, MFSD6, MGRN1, MGST2, MIDEAS, MILR1, MIP, MLLT11, MME,
MMP2, MN1, MOB3A, MORN2, MPP2, MPZL3, MRC1, MRPL52, MSN, MSRB3, MTA3, MTCL2, MTMR6, MTOR, MTSS1, MYADM, MYCN, MYH9, MYNN, MYO16, MYO1D, MYO1F, MYO1G, MYO1H, MYO5A,
MYT1L, N4BP2, NAB1, NAGLU, NAPA, NAV1, NBEAL2, NCF1, NCOA1, NCOA3, NCOA4, NCOA7, NDST1, NECAP2, NEK6, NET1, NEURL3, NFAM1, NFATC1, NFKB1, NFKB2, NFU1, NHERF1, NIBAN2, NLRP1,
NLRP3, NOTCH1, NOTCH2, NOVA1, NPC1, NRBP1, NRM, NRXN3, NSF, NSG2, NT5DC1, NTNG1, NUB1, NUCB2, NUDT18, NXPE3, NXPH4, NXT2, OAS3, ORAI2, OSTM1, OTUB2, P2RY13, P2RY14, PACC1,
PACS2, PADI2, PAK1, PAOX, PARVG, PCDHA6, PCYT1A, PCYT1B, PDCD1LG2, PDE3B, PDE4C, PDE7B, PDXDC1, PDZD4, PEA15, PEDS1, PGBDF, PGF, PGLYRP2, PGPEP1, PHACTR2, PHF19, PHKA1, PHLPP1, PIAS2,
PIK3CG, PIK3IP1, PIM1, PIM2, PIP4K2A, PITPNM1, PKP1, PLCB2, PLCG1, PLD3, PLD4, PLEC, PLEK, PLEKHG3, PLEKHM1, PLEKHO2, PLGRKT, PLOD1, PLXNB3, PLXNC1, PNKP, PNRC1, POLB, POLR1H, POLR2A,
POMGNT2, PON3, POU6F1, PPP1R16B, PPP2CA, PPP2R3A, PPP3CA, PRDX1, PRDX3, PREX1, PRKAB1, PRKAG1, PRKCD, PRKD2, PRKX, PRMT2IP, PRNP, PROS1, PRRC2B, PRXL2C, PSAP, PSD3, PSD4, PSMD9, PSTPIP2,
PTAFR, PTBP3, PTGER4, PTGIR, PTMS, PTPN22, PTPN9, PTPRA, PTPRC, PTPRE, PXN, PYGM, RAB21, RAB2B, RAB3D, RAB3IL1, RAB5B, RAB6A, RAC2, RALB, RALGPS1, RARA, RARB, RASA3, RASGRF2,
RASGRP4, RASSF2, RASSF3, RB1, RB1CC1, RBM47, RCSD1, RDH12, REEP5, REL, RELL1, RETREG1, REV3L, REXO2, RFLNB, RFTN1, RGL1, RGL2, RGS10, RGS14, RGS19, RHOF, RHOG, RHOH, RIGI,
RILPL2, RIPK1, RMND5B, RNASE6, RNASEK, RNASET2, RND3, RNF13, RNF145, RNF157, RNF19B, RNF213, RNF38, ROGDI, RPS6KA1, RPS6KA3, RPS6KA4, RUBCNL, RYR2, S100A4, S100A6, S1PR1, S1PR3, S1PR4, SAMD9L,
SAMHD1, SARAF, SATB1, SCIMP, SCN11A, SCN3A, SCNN1A, SDC1, SECISBP2L, SELENOP, SELL, SELPLG, SEMA4A, SEMA4B, SEMA5A, SEMA6D, SEPTIN1, SEPTIN2, SEPTIN9, SERINC5, SERPINF1, SERTAD2, SESN3, SETD2, SFMBT1,
SFMBT2, SGCB, SGK3, SGMS1, SGPL1, SGSH, SH3BP4, SH3GL1, SH3GLB1, SH3KBP1, SH3PXD2A, SH3RF1, SHISA2, SHISA5, SIAE, SIRPA, SKI, SLA, SLA2, SLC10A3, SLC12A4, SLC12A6, SLC14A1, SLC16A14, SLC25A12,
SLC25A45, SLC26A11, SLC2A1, SLC2A6, SLC30A4, SLC31A1, SLC35B4, SLC35E1, SLC37A2, SLC38A7, SLC39A11, SLC39A6, SLC39A8, SLC40A1, SLC43A2, SLC4A11, SLC61A1, SLC8B1, SLC9A7, SLC9A9, SLPI, SMAD3, SMAD5, SMCR8, SMIM15,
SMIM3, SMPD1, SMURF1, SNN, SNTB2, SNX5, SNX6, SNX9, SOAT1, SORCS2, SPATA13, SPIB, SPNS1, SPRED1, SRA1, SRI, SRPK2, SSBP2, SSH2, SSTR2, ST14, ST3GAL2, ST3GAL6, ST8SIA4, STAC2,
STAMBPL1, STARD9, STAT2, STAT3, STAT4, STAT5A, STAU1, STIM1, STK17B, STK4, STKLD1, STOM, STX7, SYDE1, SYK, SYNE1, SYNRG, SYS1, SYT1, SYTL1, TACC1, TAGAP, TAL1, TAPBP, TASL,
TBC1D22A, TBC1D9, TCN2, TEAD1, TECPR1, TESPA1, TEX264, TGFBR2, THRA, TIPE2, TLN1, TLR2, TLR4, TLR7, TLR9, TM6SF1, TM9SF4, TMED10, TMED8, TMEM106B, TMEM123, TMEM140, TMEM150B, TMEM156, TMEM176A,
TMEM176B, TMEM192, TMEM38A, TMEM71, TMSB4X, TNFRSF1A, TNFSF14, TOB1, TOB2, TOM1L2, TOR1AIP1, TOR3A, TP53I11, TPCN1, TPM4, TPST1, TPST2, TRIM36, TRIP12, TRPV2, TSC22D3, TSC22D4, TSPAN8, TTC17, TTC38,
TTC39B, TUT7, TWF2, TXLNB, TXNDC16, TXNIP, TYK2, TYROBP, UBIAD1, UBL3, UBXN4, UFSP2, UNC119, UNC93B1, UPK1B, URGCP, USB1, VEZF1, VHL, VIM, VPS26B, VPS33A, VPS35, VPS35L, VPS39,
VPS53, VSIR, WAS, WASHC5, WDFY3, WDR41, WDR44, WDR7, WDR81, WFS1, WNT10B, WSB2, XIAP, XPR1, YBX2, YPEL3, YPEL5, YWHAG, YWHAH, ZBTB34, ZBTB7B, ZCCHC2, ZCCHC24, ZDHHC18, ZDHHC2,
ZDHHC20, ZFHX3, ZFP36L1, ZHX3, ZMYM2, ZNF182, ZNF318, ZNF319, ZNF385A, ZNF513, ZNF597, ZNF704, ZNF710, ZNF831, ZNFX1, ZSCAN29, ZYG11B, ZYX

Decreased expression (1187):
AASDH, ABCC4, ABCF2, ACMSD, ACP2, ACSS2, ACVR1, ACVR2B, ADARB1, ADAT1, ADGRF1, ADGRG1, ADGRG3, ADISSP, ADK, ADPGK, ADRB1, AFAP1, AFAP1L2, AFG3L2, AGA, AGAP1, AGPAT5, AGRN, AHCY,
AIF1L, AK4, AKAP1, AKR1B1, AKR7A2, ALDH18A1, ALMS1, ALPK1, ALPL, AMELX, AMIGO1, AMOTL1, ANGPT2, ANGPTL2, ANKLE1, ANKRD13B, ANKRD6, ANKS1A, ANLN, AP1AR, AP3S1, APEX2, ARAP2, AREG, ARFGEF3,
ARHGAP21, ARHGAP39, ARHGAP42, ARHGAP6, ARHGEF16, ARHGEF17, ARHGEF39, ARHGEF5, ARPC5L, ARVCF, ASAP1, ASAP2, ASIP, ASNS, ASPH, ASPM, ASPN, ASPNAT, ATG9B, ATL2, ATP10A, ATP11C, ATP13A1, ATP1B1, ATP5IF1,
ATRIP, AURKA, AURKB, AXIN2, B3GALNT1, B3GALT1, B3GALT2, B4GALNT4, BACH2, BAHCC1, BBC3, BBX, BCAT1, BCL2L12, BCL7A, BEND5, BEX3, BHLHA15, BLK, BLM, BMAL1, BMI1, BMPR1A, BORA, BRCA2,
BRD8, BRICD5, BRWD1, BSN, BTBD3, BTBD8, BTG3, BTLA, BTRC, BZW2, C11orf24, C1orf159, C1QBP, C1QL1, C21orf91, C2CD5, C4orf51, C5AR1, C9orf152, C9orf40, C9orf50, CA2, CABLES1, CACNB1, CACYBP,
CAMK2D, CAPNS2, CARMIL1, CARMIL2, CASZ1, CBR1, CBS, CBX5, CCDC107, CCDC116, CCDC138, CCDC15, CCDC150, CCDC163, CCDC166, CCDC171, CCDC18, CCDC34, CCDC42, CCDC6, CCDC77, CCDC85C, CCNA2, CCNB1, CCND2,
CCNF, CCNG1, CCNH, CCNJL, CCT3, CD200, CD22, CD24, CD248, CD9, CDC20, CDC25A, CDC25B, CDC25C, CDC34, CDC37L1, CDC42EP3, CDCA2, CDCA3, CDK18, CDK6, CDKN1C, CDKN2B, CDKN2C, CDKN3,
CDYL2, CECR2, CELSR1, CEMIP2, CENPA, CENPB, CENPC, CENPE, CENPF, CENPI, CENPL, CENPN, CENPP, CENPV, CENPW, CEP126, CEP128, CEP170B, CEP192, CEP295, CEP55, CEP70, CEP78, CERS6, CHCHD10,
CHKA, CHN2, CHST2, CHSY1, CIAPIN1, CIART, CIB2, CIBAR1, CILK1, CIP2A, CIT, CITED1, CKAP4, CKAP5, CLASP1, CLDN12, CLEC3B, CLGN, CLHC1, CLIC5, CLNK, CLPB, CLUH, CMSS1, CNDP2,
CNKSR3, CNTNAP1, CNTRL, COL24A1, COMMD3, COMTD1, COPRS, COPS4, COQ4, CORO2B, COXFA4, CPLX2, CPM, CPNE3, CPSF1, CPT1A, CR2, CRACDL, CRIP1, CRYBA1, CSGALNACT1, CTC1, CTIF, CUL7, CUX1,
CXADR, CXCR5, CYP11A1, CYP19A1, CYP2W1, CYTH3, CYYR1, DAP, DBF4, DBX1, DCT, DCTD, DDIAS, DDX11, DDX20, DECR2, DENND5B, DENND6B, DEPDC1, DEPTOR, DERL3, DET1, DGKE, DHX33, DIAPH3,
DMAC2L, DMXL2, DNAAF4, DNAI7, DNAJB13, DNAJC27, DNASE1, DNMT3A, DNPH1, DOCK7, DOCK9, DOK3, DPP4, DRC7, DROSHA, DSCAM, DTD2, DTX4, DVL1, DYNC2I2, DYNLT3, DYRK1B, DYRK2, E2F5, E2F6,
E2F7, ECM2, EDNRB, EEPD1, EFTUD2, EGLN3, EHBP1, EID2, EIF1AD, EIF2S2, EIF4EBP1, EIF5A2, ELAC2, ELAPOR2, ELL3, ELOVL3, ELOVL4, ELOVL6, EMID1, ENDOG, ENDOU, ENPEP, ENPP6, EPB41L4B, EPB41L5,
EPHA2, EPHA3, EPOP, ERBB3, ERCC2, ESCO2, ESPL1, ETS1, EXO1, EXOC4, EXT1, F8, FAAP24, FABP5, FAIM2, FAM110A, FAM135B, FAM174B, FAM185A, FAM193B, FAM216A, FAM217B, FAM221A, FAM78B, FANCA,
FBLN1, FBXL18, FBXL19, FBXO5, FEM1A, FGD5, FGF11, FH, FHIP1B, FKBP11, FKTN, FMNL3, FNBP1L, FNDC10, FNDC9, FOCAD, FOXN3, FOXO6, FRAT2, FRG1, FRMD4A, FRMD4B, FTSJ1, FTSJ3, FUT4,
FZD3, FZD9, FZR1, G2E3, GAA, GADD45A, GADD45GIP1, GALC, GALNT14, GALNT2, GAMT, GART, GAS2L1, GASK1B, GCA, GCAT, GCFC2, GCN1, GCNT1, GCNT4, GEMIN4, GEMIN5, GEN1, GFRA1, GFRA2,
GGH, GIMAP4, GINS1, GJA1, GJC3, GKAP1, GLRX2, GLS2, GLUL, GNB5, GNE, GNG12, GNG4, GNPDA2, GNPTAB, GOLIM4, GOLM2, GOT1, GOT2, GPC2, GPHN, GPR119, GPR12, GPR150, GPSM2,
GSDME, GSTCD, GSTO1, GTF3A, GTPBP10, GTSE1, GUCA1A, GUK1, H1-1, H1-5, H2AC25, H3C1, H3C13, HACD1, HACE1, HASPIN, HBEGF, HDAC9, HDGF, HDGFL3, HEBP2, HECTD2, HES1, HES5, HES6,
HGH1, HGSNAT, HINFP, HINT2, HIP1, HIRA, HIRIP3, HJURP, HK2, HLCS, HMGB3, HMGCLL1, HMGCS2, HMGN1, HMGN3, HMGN5, HMMR, HNF1B, HNRNPUL1, HOPX, HRH2, HROB, HS3ST1, HSD17B10, HTRA2,
HYDIN, HYLS1, HYOU1, IARS1, ICA1, ICOS, IDE, IFT27, IGF1R, IGLL1, IGSF5, IGSF9, IL33, IMPA2, IMPDH1, INCENP, INKA1, INKA2, IPO7, IQGAP3, IRAG1, IRAG2, IRF4, IRF8, IRS1,
IRS2, ISOC1, ISYNA1, ITGA9, ITIH5, ITPR1, IVNS1ABP, JADE1, JAG1, JCHAIN, KANK2, KANSL2, KANSL3, KARS1, KASH5, KCNK5, KCNMB4, KCNQ5, KCTD1, KDM5B, KIAA0040, KIAA1549, KIAA1671, KIAA1958, KIF11,
KIF14, KIF15, KIF18A, KIF18B, KIF20A, KIF20B, KIF22, KIF2C, KIF4A, KIFAP3, KLF12, KLF9, KLHDC2, KLHL22, KLHL25, KMT5A, KNL1, KNSTRN, KPNA2, KTN1, L1TD1, LAP3, LARP1, LCMT1, LCORL,
LGR4, LHCGR, LIG3, LIN54, LIN9, LIX1, LMBR1, LMNB1, LMTK3, LRATD2, LRR1, LRRC18, LRRN4, LRRTM2, LRTM1, LSM2, LSS, LY75, LYRM9, MACIR, MACROD2, MACROH2A2, MAD2L1, MAP9, MAPK7,
MARCHF8, MARS1, MARS2, MARVELD1, MAX, MCM10, MCM7, MCOLN2, MCPH1, MCRIP2, MCTP1, MDFI, MDN1, MEGF10, METTL1, METTL26, METTL27, MFHAS1, MFSD6L, MGAT5, MGLL, MIA2, MICALL1, MICALL2, MIER2,
MIF, MIIP, MIS18BP1, MISP, MKI67, MLH1, MMP11, MMP15, MPP7, MPRIP, MPZL1, MPZL2, MREG, MRGPRE, MRI1, MRPL24, MRPL34, MRPL50, MRPS10, MRPS35, MRTO4, MSI2, MTAP, MTX3, MVB12B,
MYB, MYBBP1A, MYBL1, MYBL2, MYBPC1, MYC, MYH10, MYL10, MYL4, MYO10, MYZAP, NAA16, NAALADL1, NAT10, NAV2, NCAPD2, NCAPH, NCKAP1, NCLN, NCS1, NDC80, NDRG1, NDST4, NEB, NECTIN1,
NEFH, NEIL3, NEK3, NEMP1, NETO2, NEU4, NEURL1, NEURL1B, NF2, NHSL1, NIBAN3, NIF3L1, NIFK, NINL, NISCH, NKAIN1, NKD1, NKTR, NKX6-1, NLE1, NLRC5, NME4, NMRAL1, NMRK1, NOA1,
NOC4L, NOL4L, NOL9, NOLC1, NOP56, NOP58, NOVA2, NPEPL1, NPM1, NPTXR, NR1D1, NR1D2, NR4A2, NRARP, NRXN2, NSD1, NSMF, NSUN2, NSUN5, NT5DC2, NUCLEOLIN, NUDT4, NUDT5, NUP205, NUP210,
NUP35, NUSAP1, NVL, NXN, ODAD4, OMD, OR9A2, OSBPL1A, OSBPL3, OSBPL5, OTUD6B, OXSR1, PABIR2, PABPN1, PAFAH2, PAIP2, PALB2, PAMR1, PARD3, PARD6G, PARP1, PARPBP, PASK, PAWR, PBX3,
PCDH11X, PCDH12, PCDH17, PCDHGA12, PCDHGB4, PCDHGC3, PCDHGC4, PCDHGC5, PCED1A, PCGF2, PCGF5, PCGF6, PCK2, PCLAF, PCP4, PCSK4, PDCD2, PDE10A, PDE11A, PDE2A, PDE4D, PDE8A, PDSS1, PECR, PELI3,
PELO, PER1, PEX39, PFAS, PFKFB3, PFKP, PGLS, PGR, PHKA2, PHLDA3, PHLDB3, PIDD1, PIEZO1, PIF1, PIMREG, PITPNC1, PITPNM3, PJA1, PKD2, PKIB, PKN3, PKP3, PKP4, PLA2G4F, PLCB4,
PLCG2, PLCH1, PLCL1, PLCXD2, PLK1, PLK2, PLK4, PLOD2, PLXDC2, PLXNA1, PLXNA2, PLXNA3, PMAIP1, PNP, POFUT3, POGK, POGLUT2, POGLUT3, POLD1, POLE, POLE2, POLK, POLR1A, POLR1B, POLR2E,
POLR2F, POLR3B, POLR3G, POP1, POU2AF1, POU2AF2, POU2AF3, PPAN, PPARGC1B, PPFIA1, PPIC, PPIP5K2, PPM1J, PPM1L, PRC1, PRDM15, PRDX4, PRDX5, PRIM2, PRKAR2A, PRKCA, PRKCE, PRKCH, PRKD3, PRKG2,
PRKN, PRMT5, PROB1, PRPF38B, PRSS16, PSMG2, PSRC1, PTBP2, PTCD3, PTER, PTK6, PTP4A3, PTPN5, PTPRS, PTTG1, PUS7, RAB11FIP1, RAB23, RAB31, RAB32, RABL6, RACGAP1, RAD18, RAD51B, RAD54L,
RAI14, RANBP3L, RANGRF, RAPGEF3, RAPGEFL1, RAPH1, RASA4, RBBP9, RBM38, RBM4, RCBTB1, RCC1, RCC2, RCCD1, RDH13, REEP6, RETNLB, RFWD3, RGCC, RGMB, RGS8, RHBDD3, RHNO1, RHOBTB3, RHOD,
RIBC1, RICTOR, RIF1, RLIG1, RMND1, RNF138, RNF141, RNF144B, RNF169, RNF187, RNF32, RPGR, RPL13A, RPL35, RPL41, RPS21, RPS27L, RPS6KA2, RPS6KC1, RPSA, RRAGD, RRAS2, RRP1B, RRS1, RSAD1,
RSL24D1, RSPH9, RTKN2, RTN4IP1, RTTN, RUFY3, RUFY4, SACK1D, SAPCD2, SBK1, SCAI, SCCPDH, SCIN, SCLT1, SDF2L1, SELENON, SEMA7A, SEPTIN11, SERF1B, SET, SFXN1, SGO1, SGO2, SGPP1, SHFL,
SHMT1, SHMT2, SHQ1, SHROOM3, SIGIRR, SIMC1, SINHCAF, SIPA1L1, SIRT1, SIRT5, SIT1, SKA1, SKA3, SLAMF7, SLC12A2, SLC16A4, SLC16A5, SLC17A9, SLC19A1, SLC19A2, SLC25A1, SLC25A37, SLC25A42, SLC29A2, SLC29A4,
SLC36A4, SLC37A1, SLC43A1, SLC44A2, SLC52A2, SLC7A1, SLC7A7, SLC9A2, SLITRK3, SLURP1, SMARCB1, SMARCC1, SMC2, SMIM10L2A, SMO, SMPDL3B, SMTN, SMYD2, SMYD3, SNRNP35, SNRPD1, SNTG2, SNX18, SNX27, SORL1,
SOX11, SOX12, SPAG4, SPAG5, SPATS2, SPC25, SPEF1, SPHK1, SPINDOC, SPINT2, SPIRE1, SPMIP4, SPNS3, SPP1, SPPL2B, SPRY1, SPSB4, SPTBN1, SREK1, SRFBP1, SRM, SRPK1, SSC5D, ST3GAL5, ST6GALNAC3,
ST6GALNAC4, STAG3, STAP1, STC2, STIL, STK39, STUM, STX19, STX3, STXBP6, SUCLG2, SUSD1, SUV39H2, SVIL, SVIP, SWI5, SYCE2, SYN1, SYNCRIP, TACC2, TAF1D, TANC2, TARBP1, TARS2, TASOR2,
TBC1D16, TBC1D32, TBCEL, TBL3, TCF7, TCOF1, TEAD3, TELO2, TENM4, TERF1, TESK1, TESMIN, TFCP2L1, TFDP1, TFDP2, TGFA, TGFB2, TGIF1, THOC1, THOP1, THRB, TICRR, TIFA, TIMP3, TK1,
TLN2, TM7SF3, TMA16, TMBIM1, TMC4, TMEM119, TMEM144, TMEM151A, TMEM161B, TMEM163, TMEM171, TMEM223, TMEM255A, TMEM26, TMEM41A, TMEM67, TMTC4, TNFAIP3, TNFRSF10B, TNFSF10, TNFSF4, TNS3, TOP1MT, TOP2A, TPH1,
TPX2, TRAF4, TRAIP, TREM1, TRIB2, TRIM62, TRIM7, TRIML1, TRIO, TRIP13, TROAP, TRPC6, TRPS1, TRUB1, TSC22D1, TSPAN17, TSPAN2, TSPAN7, TTLL11, TTLL4, TTPA, TUBA1A, TUBA1B, TUBA1C, TUBB,
TUBB3, TUBB4B, TUBE1, TUBGCP6, TUFT1, TULP1, TUT1, TWNK, TXNRD3, UACA, UBAP2, UBE2C, UBE2J1, UBE2T, UBTFL1, UCP2, UQCC6, URB2, USP10, USP33, USP45, USP5, USP51, USP53, UTP20,
UTP25, UTP4, VASH2, VAT1L, VAV3, VEGFA, VEZT, VOPP1, VPREB1, VPREB3, VXN, WDCP, WDFY4, WDR37, WDR46, WDR75, WWC2, WWP1, XPO1, XPO7, XPOT, XRCC1, XRCC3, YAE1, YAF2,
YBX3, YDJC, YEATS2, ZBTB10, ZBTB48, ZC3H18, ZCCHC7, ZCCHC8, ZDHHC13, ZDHHC23, ZEB1, ZFAND4, ZFP2, ZFP36L2, ZFP41, ZFPM1, ZFTA, ZHX2, ZMAT3, ZNF184, ZNF202, ZNF239, ZNF296, ZNF354C, ZNF473,
ZNF48, ZNF507, ZNF512B, ZNF521, ZNF692, ZNF770, ZRANB3, ZSCAN12, ZSCAN22, ZSCAN30, ZSWIM6, ZWILCH

Gene list: GSE136238_1_v_0_ebf1_mouse
bm ebf1 ko 4oht 72h withdrawal [ebf1 ctl strain background f2 (c57bl6 ebf1kox129) bone marrow / b cell progenitor cells /variation retrovirally transduced pmig stable expression rna seq witdrawel vs bm ebf1 ko er 4oht 72h withdrawal [ebf1 strain background f2 (c57bl6 ebf1kox129) bone marrow / b cell progenitor cells /variation retrovirally transduced pmig stable expression tamoxifen dependant rna seq witdrawel (RummaGEO, )
Study: GSE136238
Link: https://rummageo.com/term-search?q=GSE136238
